Organism: Homo sapiens
Source: Enrichr library RNAseq Automatic GEO Signatures Human
Set type: genes differentially expressed between conditions of a GEO RNA-seq study

Up-regulated or higher (250):
ANXA1, TSPAN12, SDHC, PTPRZ1, DMRT3, RRM2, HELLS, ATP10B, STATH, SHISA2, DGKA, HMCN1, MCM10, AURKB, ANLN, CLDND1, SLC9A9, FGFBP1, SERPINB3, BUB1, HMMR, PRC1, COX7A1, SERPINB4, LMO2,
DAPL1, ABCA13, HMGB2, MYOT, SCARA3, FOLH1, SH3GL3, PLEKHA5, RDH10, ROPN1B, ISL1, SERTAD4, FABP5P7, PIMREG, ID3, DLD, ATP1B3, KIF2C, ADH7, SACK1D, TMEM14A, OAS1, TMEM213, SPIN4, KNL1,
RBM24, CD200R1, OIP5, BCO1, CYP4F3, NUSAP1, BBOX1, CYP2C18, AKR1B10, CDKN2C, KIFC1, PRSS23, NT5C1B, ALOX15, SIX2, ERCC6L, SLC15A2, TRIP13, POF1B, HEY1, RCBTB2, MAGEH1, P2RY1, WNT10A, RBBP9,
FBXL7, SGO1, TPX2, DTL, TRIM7, CTD-2116N17.1, DPP4, MYCL, BASP1, TMEM154, CDK1, MGAT3, EFEMP1, SMC2, TOP2A, CH25H, CCDC3, KIF4A, NEURL3, TGM1, TMPRSS11D, OGFRL1, CEP55, A4GALT, UBE2C,
KRT14, VSNL1, KIF20A, SERPINB13, MELK, CPNE2, VAV3, PCDH19, CDCA7, DMRTA2, GCLC, ASRGL1, SVOPL, RAET1E, DLGAP5, CCDC190, HEPACAM2, RAD51, CA2, DEPDC1, PBK, ESPL1, RP11-507K12.1, SPON2, RRM1,
CLCA2, CEACAM5, MATN2, GSTA4, RAB15, KIF14, GHR, CYP2A13, ANO4, SLCO1B3, HPSE, LGALS8, TMEM37, CDKN3, SLC7A2, ALDH1A1, HJURP, GSDMC, RAD51AP1, TCN1, POLQ, MYRIP, KLF5, NCAPH, CENPU,
SERPINB11, GJB1, ACKR3, CENPE, GGH, GPX2, NPM1, IRX1, ST6GAL1, MEIS1, EPHA4, NUF2, PERP, MTHFD1, DEPDC1B, GAS1, CILP, TSPAN19, EGFL6, MAP2K6, UPK1B, OR7E22P, CPA4, TWIST1, SSBP2,
HDC, EYA4, NRCAM, PAX9, ABHD12B, ZWINT, NIPAL2, YBX2, PRR15, CLCA4, ASPM, TMCO6, LYPD3, CHST9, GPAT3, SLC22A4, DPYD, TTK, SERPINB7, NIPSNAP3A, CIP2A, ADGRF1, BUB1B, NFE2L2, CKAP2L,
PTGFR, ITM2B, IQGAP3, IRAG2, GABRP, SVIP, TSHZ2, SOX21, FANCI, SLC23A1, TMEM106C, CDC6, TSLP, SULT1A4, OCA2, UGT2A1, ATP6V0A4, PLBD1, PLEKHF2, CENPF, ETFRF1, SELENOT, LPAR5, SYTL5, KIF18A,
NCAPG, RIN2, RP11-903H12.5, HMGB1, ID2, TMPRSS4, NMU, MKI67, MED21, NAA20, KIF20B, LPAR6, GSTA2, NEK2, AQP3, NDC80, SEMA3A, LYPD2, RIMS1, CSTA, KIF15, KIT, RACGAP1, CDC20B, SOX15

Down-regulated or lower (250):
CYP2A6, LCN2, CSNK1E, RAB20, RRBP1, CAPN13, ERLN, NHLH2, ICAM1, AEN, FAM174B, TMEM120B, SYNPO, ADM2, FAM234A, TMEM130, LIMS2, SH3BP2, ADRA2A, TBC1D1, MFSD12, FBRSL1, MAPK8IP1, TMEM156, SCUBE1,
ADGRF5, PGGHG, TMEM63A, FBXO31, RGL3, FADS3, CTSA, ATOH8, PNPLA6, PRR36, KIFC3, PFKFB4, ZNF629, PDXK, NEDD9, KLC2, SEC14L2, SESN2, CPAMD8, RARRES2, DBNDD1, INPP5D, SPPL2B, HSPG2, SH3TC1,
HMGB3, AP2A2, LZTR1, C4A, TCIRG1, MGRN1, UNC13D, EDN1, HLA-DQA1, EHD1, ATAD3B, HLA-DPB1, ACAA2, EZR, CST6, MAPKAPK2, COL7A1, BCR, B4GALNT4, AR, VWCE, DIPK1B, SLC4A2, RHOF, RCN1,
IL32, COL13A1, PBXIP1, C6orf141, LTF, MMP15, SLC43A2, TNIP1, PLEKHG2, PCSK7, DLGAP4, HSDL1, SLC38A5, FSTL3, APOE, C4B, ECI2, PML, MMP7, VPS13D, MTHFD1L, TAPBP, SLC75A1, GOLGA2P7, SPTBN5,
MRTFA, B4GALNT3, SFTPB, ATP13A1, TMEM45A, MLEC, APBA2, PRKAB1, PMEPA1, OBSL1, HLA-DOA, CCDC8, MFGE8, CCND1, ARHGAP40, PRKD2, MAFK, ARNT2, FASN, ARMH2, EME2, GPC6, SEPTIN9, LAMB2, MYO9B,
TREM1, SMG5, KRT7, FAM193B, SERPING1, DBN1, SERPINA3, LMO3, PVR, SLC43A3, PRSS2, WFS1, FKBP10, C6, ARFGAP1, FOXA2, TNK2, PSAP, ADGRB1, PAQR7, CDH4, SYT8, DGCR8, CHPF, TMEM132A,
PACS2, TMEM63B, ST14, ATG2A, TRIB3, RNASE1, WARS1, LPCAT1, DAPK3, VASN, ITGA1, PRMT2IP, GRINA, CHPF2, NFATC4, FARP1, PIDD1, AP1M1, HCAR1, PACS1, PLOD1, JCAD, SOX4, CSF1, SHB,
GRB10, GPAT4, ETV5, TPCN1, HOMER3, SLC12A4, TNFRSF10C, GALNT6, NDNF, SYMPK, SLC38A7, FZR1, INTS1, PGF, PHACTR1, UPP1, ADGRE5, GAS6, FAM157A, MYL9, EFEMP2, ABCA7, SLC2A6, CD99L2, COL27A1,
ANPEP, KLK13, CRLF1, TBC1D16, PLEKHG4B, APOD, AGAP3, SLC16A12, SYDE1, JUND, ANKRD23, MAGED4B, SMARCA4, DPP9, MICALL2, SCG5, LTBP3, CERCAM, NECTIN2, SPINK1, P3H3, CLIC6, DTX3L, NEXN, WDR81,
VOPP1, PHLDB1, SNAPC4, TGIF2, MEGF6, SFXN5, KLF2, GATA3, LONP1, CCNJL, PIGQ, NEDD4L, XAGE2, GRAMD1A, SLC4A3, SCAF1, MEGF8, EPHB4, CDH5, RAMP1, EDC4, PIEZO1, CIITA, PKN1, PLXNB1

Set: Dominate Airway Cftr Superficial GSE160674 1
Study: GSE160674
